# Laropiprant

Organism: Homo sapiens
Source: Enrichr library Proteomics Drug Atlas 2023
Set type: proteins whose abundance changes after treatment with a compound
Resource: https://www.nature.com/articles/s41587-022-01539-0

Up-regulated or higher (146):
- ABCA7 (ATP binding cassette subfamily A member 7)
- ABHD14A (abhydrolase domain containing 14A)
- ACD (ACD shelterin complex subunit and telomerase recruitment factor)
- AFAP1L1 (actin filament associated protein 1 like 1)
- AMZ2 (archaelysin family metallopeptidase 2)
- ANGPTL4 (angiopoietin like 4)
- APOB (apolipoprotein B)
- ARHGAP23 (Rho GTPase activating protein 23)
- ARPP19 (cAMP regulated phosphoprotein 19)
- ASDURF (ASNSD1 upstream open reading frame)
- ATF7 (activating transcription factor 7)
- ATXN1L (ataxin 1 like)
- AZGP1 (alpha-2-glycoprotein 1, zinc-binding)
- BAG3 (BAG cochaperone 3)
- BCL10 (BCL10 immune signaling adaptor)
- BLOC1S3 (biogenesis of lysosomal organelles complex 1 subunit 3)
- BLOC1S5 (biogenesis of lysosomal organelles complex 1 subunit 5)
- BOLA3 (bolA family member 3)
- BTBD3 (BTB domain containing 3)
- CACNA1A (calcium voltage-gated channel subunit alpha1 A)
- CBLC (Cbl proto-oncogene C)
- CCDC97 (coiled-coil domain containing 97)
- CDK2AP1 (cyclin dependent kinase 2 associated protein 1)
- CDKN1B (cyclin dependent kinase inhibitor 1B)
- CEP70 (centrosomal protein 70)
- CFAP36 (cilia and flagella associated protein 36)
- CGNL1 (cingulin like 1)
- CHCHD4 (coiled-coil-helix-coiled-coil-helix domain containing 4)
- CLASP1 (cytoplasmic linker associated protein 1)
- COL1A1 (collagen type I alpha 1 chain)
- COQ4 (coenzyme Q4)
- DCDC1 (doublecortin domain containing 1)
- DHRS1 (dehydrogenase/reductase 1)
- DMTN (dematin actin binding protein)
- DNAAF2 (dynein axonemal assembly factor 2)
- DYRK2 (dual specificity tyrosine phosphorylation regulated kinase 2)
- EIF4B (eukaryotic translation initiation factor 4B)
- ELFN1 (extracellular leucine rich repeat and fibronectin type III domain containing 1)
- ELOC (elongin C)
- ELOVL1 (ELOVL fatty acid elongase 1)
- FAM107B (family with sequence similarity 107 member B)
- FAM117B (family with sequence similarity 117 member B)
- FAM221A (family with sequence similarity 221 member A)
- FAM89A (family with sequence similarity 89 member A)
- FANCM (FA complementation group M)
- FBXO46 (F-box protein 46)
- FGFR1OP2 (FGFR1 oncogene partner 2)
- FKBP14 (FKBP prolyl isomerase 14)
- FRMD6 (FERM domain containing 6)
- FUBP1 (far upstream element binding protein 1)
- GMCL2 (germ cell-less 2, spermatogenesis associated)
- GSTA1 (glutathione S-transferase alpha 1)
- HIF1A (hypoxia inducible factor 1 subunit alpha)
- HNRNPU (heterogeneous nuclear ribonucleoprotein U)
- HSCB (HscB mitochondrial iron-sulfur cluster cochaperone)
- IGBP1 (immunoglobulin binding protein 1)
- IL10RB (interleukin 10 receptor subunit beta)
- KLF4 (KLF transcription factor 4)
- LSM3 (LSM3 homolog, U6 small nuclear RNA and mRNA degradation associated)
- LZIC (leucine zipper and CTNNBIP1 domain containing)
- MAGEA2 (MAGE family member A2)
- MANEA (mannosidase endo-alpha)
- MARVELD3 (MARVEL domain containing 3)
- MBP (myelin basic protein)
- MCRIP1 (MAPK regulated corepressor interacting protein 1)
- MED31 (mediator complex subunit 31)
- MRPL42 (mitochondrial ribosomal protein L42)
- MTFR1L (mitochondrial fission regulator 1 like)
- MYL3 (myosin light chain 3)
- NDOR1 (NADPH dependent diflavin oxidoreductase 1)
- NDST2 (N-deacetylase and N-sulfotransferase 2)
- NDUFA2 (NADH:ubiquinone oxidoreductase subunit A2)
- NDUFAB1 (NADH:ubiquinone oxidoreductase subunit AB1)
- NDUFS7 (NADH:ubiquinone oxidoreductase core subunit S7)
- NFKBIB (NFKB inhibitor beta)
- NQO1 (NAD(P)H quinone dehydrogenase 1)
- NR4A2 (nuclear receptor subfamily 4 group A member 2)
- OTUD5 (OTU deubiquitinase 5)
- PAIP2 (poly(A) binding protein interacting protein 2)
- PCNX1 (pecanex 1)
- PDRG1 (p53 and DNA damage regulated 1)
- PIP5K1A (phosphatidylinositol-4-phosphate 5-kinase type 1 alpha)
- PLEKHA3 (pleckstrin homology domain containing A3)
- PML (PML nuclear body scaffold)
- PNPO (pyridoxamine 5'-phosphate oxidase)
- POLR3K (RNA polymerase III subunit K)
- PPP1R2 (protein phosphatase 1 regulatory inhibitor subunit 2)
- PSEN1 (presenilin 1)
- PTRHD1 (peptidyl-tRNA hydrolase domain containing 1)
- PVR (PVR cell adhesion molecule)
- RAB35 (RAB35, member RAS oncogene family)
- RAB4A (RAB4A, member RAS oncogene family)
- RABEP1 (rabaptin, RAB GTPase binding effector protein 1)
- RBAK (RB associated KRAB zinc finger)
- RCHY1 (ring finger and CHY zinc finger domain containing 1)
- RCN1 (reticulocalbin 1)
- RERE (arginine-glutamic acid dipeptide repeats)
- RETSAT (retinol saturase)
- RHBDD2 (rhomboid domain containing 2)
- RNF223 (ring finger protein 223)
- RNF7 (ring finger protein 7)
- RPL36A (ribosomal protein L36a)
- RPS26 (ribosomal protein S26)
- RWDD1 (RWD domain containing 1)
- S100A13 (S100 calcium binding protein A13)
- SCD (stearoyl-CoA desaturase)
- SDHAF4 (succinate dehydrogenase complex assembly factor 4)
- SELENOS (selenoprotein S)
- SEMA3F (semaphorin 3F)
- SGTA (small glutamine rich tetratricopeptide repeat co-chaperone alpha)
- SH3D19 (SH3 domain containing 19)
- SHFL (shiftless antiviral inhibitor of ribosomal frameshifting)
- SPPL2A (signal peptide peptidase like 2A)
- SQLE (squalene epoxidase)
- SUMF2 (sulfatase modifying factor 2)
- SUPT7L (SPT7 like, STAGA complex subunit gamma)
- TACC3 (transforming acidic coiled-coil containing protein 3)
- TACSTD2 (tumor associated calcium signal transducer 2)
- TANK (TRAF family member associated NFKB activator)
- TFR2 (transferrin receptor 2)
- TIPIN (TIMELESS interacting protein)
- TMEM135 (transmembrane protein 135)
- TMEM147 (transmembrane protein 147)
- TMEM62 (transmembrane protein 62)
- TPM2 (tropomyosin 2)
- TPM3 (tropomyosin 3)
- TPM4 (tropomyosin 4)
- UBE2B (ubiquitin conjugating enzyme E2 B)
- UBXN1 (UBX domain protein 1)
- UQCRB (ubiquinol-cytochrome c reductase binding protein)
- VAPB (VAMP associated protein B and C)
- VHL (von Hippel-Lindau tumor suppressor)
- WSB1 (WD repeat and SOCS box containing 1)
- WSB2 (WD repeat and SOCS box containing 2)
- WTAP (WT1 associated protein)
- ZBTB9 (zinc finger and BTB domain containing 9)
- ZNF101 (zinc finger protein 101)
- ZNF142 (zinc finger protein 142)
- ZNF160 (zinc finger protein 160)
- ZNF2 (zinc finger protein 2)
- ZNF484 (zinc finger protein 484)
- ZNF624 (zinc finger protein 624)
- ZNF711 (ZFX family zinc finger ZNF711)
- ZNF771 (zinc finger protein 771)
- ZXDB (zinc finger X-linked duplicated B)
- ZYX (zyxin)

Down-regulated or lower (148):
- ABCB4 (ATP binding cassette subfamily B member 4)
- ABHD2 (abhydrolase domain containing 2, acylglycerol lipase)
- ABTB1 (ankyrin repeat and BTB domain containing 1)
- ADGRG6 (adhesion G protein-coupled receptor G6)
- AGAP2 (ArfGAP with GTPase domain, ankyrin repeat and PH domain 2)
- ANTXR1 (ANTXR cell adhesion molecule 1)
- ARL6IP6 (ARF like GTPase 6 interacting protein 6)
- ATP2A1 (ATPase sarcoplasmic/endoplasmic reticulum Ca2+ transporting 1)
- ATP6V0A1 (ATPase H+ transporting V0 subunit a1)
- ATP6V1F (ATPase H+ transporting V1 subunit F)
- BDH2 (3-hydroxybutyrate dehydrogenase 2)
- BFAR (bifunctional apoptosis regulator)
- CAPN6 (calpain 6)
- CBFA2T2 (CBFA2/RUNX1 partner transcriptional co-repressor 2)
- CCDC158 (coiled-coil domain containing 158)
- CCND3 (cyclin D3)
- CDC42SE2 (CDC42 small effector 2)
- CEP85L (centrosomal protein 85L)
- CHAC1 (ChaC glutathione specific gamma-glutamylcyclotransferase 1)
- CHRNA5 (cholinergic receptor nicotinic alpha 5 subunit)
- CIRSR (corepressor of RBPJ and splicing regulator)
- CNNM1 (cyclin and CBS domain divalent metal cation transport mediator 1)
- CREB3L2 (cAMP responsive element binding protein 3 like 2)
- CRPPA (CDP-L-ribitol pyrophosphorylase A)
- CTSL (cathepsin L)
- CXCL16 (C-X-C motif chemokine ligand 16)
- CYP4V2 (cytochrome P450 family 4 subfamily V member 2)
- DAAM1 (dishevelled associated activator of morphogenesis 1)
- DCBLD1 (discoidin, CUB and LCCL domain containing 1)
- DENND4A (DENN domain containing 4A)
- DENND5A (DENN domain containing 5A)
- DET1 (DET1 partner of COP1 E3 ubiquitin ligase)
- DHRS13 (dehydrogenase/reductase 13)
- DMD (dystrophin)
- DUS4L (dihydrouridine synthase 4 like)
- EEF1A1 (eukaryotic translation elongation factor 1 alpha 1)
- EEPD1 (endonuclease/exonuclease/phosphatase family domain containing 1)
- EIF2B4 (eukaryotic translation initiation factor 2B subunit delta)
- EIF4EBP1 (eukaryotic translation initiation factor 4E binding protein 1)
- ELL2 (elongation factor for RNA polymerase II 2)
- ENC1 (ectodermal-neural cortex 1)
- ENOX1 (ecto-NOX disulfide-thiol exchanger 1)
- F8 (coagulation factor VIII)
- FAAH2 (fatty acid amide hydrolase 2)
- FBXW8 (F-box and WD repeat domain containing 8)
- FGF2 (fibroblast growth factor 2)
- FHIT (fragile histidine triad diadenosine triphosphatase)
- GAS2L1 (growth arrest specific 2 like 1)
- GGT1 (gamma-glutamyltransferase 1)
- GPR161 (G protein-coupled receptor 161)
- GTF2A1 (general transcription factor IIA subunit 1)
- HECW1 (HECT, C2 and WW domain containing E3 ubiquitin protein ligase 1)
- HFM1 (helicase for meiosis 1)
- HLA-B (major histocompatibility complex, class I, B)
- HLA-F (major histocompatibility complex, class I, F)
- HOXB4 (homeobox B4)
- IGFN1 (immunoglobulin like and fibronectin type III domain containing 1)
- KCTD18 (potassium channel tetramerization domain containing 18)
- KMT2B (lysine methyltransferase 2B)
- KSR2 (kinase suppressor of ras 2)
- LAMA5 (laminin subunit alpha 5)
- LIME1 (Lck interacting transmembrane adaptor 1)
- LMOD1 (leiomodin 1)
- LPIN1 (lipin 1)
- LYST (lysosomal trafficking regulator)
- MAPKBP1 (mitogen-activated protein kinase binding protein 1)
- MED22 (mediator complex subunit 22)
- METRNL (meteorin like, glial cell differentiation regulator)
- MIF (macrophage migration inhibitory factor)
- MMP14 (matrix metallopeptidase 14)
- MTSS2 (MTSS I-BAR domain containing 2)
- MYPOP (Myb related transcription factor, partner of profilin)
- N4BP2L2 (NEDD4 binding protein 2 like 2)
- NKAPD1 (NKAP domain containing 1)
- NOL3 (nucleolar protein 3)
- NOVA1 (NOVA alternative splicing regulator 1)
- NPHP3 (nephrocystin 3)
- NR1D2 (nuclear receptor subfamily 1 group D member 2)
- PARP3 (poly(ADP-ribose) polymerase family member 3)
- PDZD11 (PDZ domain containing 11)
- PHF1 (PHD finger protein 1)
- PIAS3 (protein inhibitor of activated STAT 3)
- PITPNM2 (phosphatidylinositol transfer protein membrane associated 2)
- PLEKHA8 (pleckstrin homology domain containing A8)
- PLEKHG6 (pleckstrin homology and RhoGEF domain containing G6)
- PMS2 (PMS1 homolog 2, mismatch repair system component)
- POMT1 (protein O-mannosyltransferase 1)
- POMT2 (protein O-mannosyltransferase 2)
- PPP3CC (protein phosphatase 3 catalytic subunit gamma)
- PRDM2 (PR/SET domain 2)
- PTP4A2 (protein tyrosine phosphatase 4A2)
- PUS10 (pseudouridine synthase 10)
- RABEP2 (rabaptin, RAB GTPase binding effector protein 2)
- RAD52 (RAD52 DNA repair protein)
- RFNG (RFNG O-fucosylpeptide 3-beta-N-acetylglucosaminyltransferase)
- RMI2 (RecQ mediated genome instability 2)
- RNF170 (ring finger protein 170)
- ROBO3 (roundabout guidance receptor 3)
- SAT2 (spermidine/spermine N1-acetyltransferase family member 2)
- SATB1 (SATB homeobox 1)
- SEMA3B (semaphorin 3B)
- SEPTIN5 (septin 5)
- SFXN5 (sideroflexin 5)
- SGSM3 (small G protein signaling modulator 3)
- SH3BGRL2 (SH3 domain binding glutamate rich protein like 2)
- SIGIRR (single Ig and TIR domain containing)
- SKIL (SKI like proto-oncogene)
- SKP2 (S-phase kinase associated protein 2)
- SLC1A3 (solute carrier family 1 member 3)
- SLC22A5 (solute carrier family 22 member 5)
- SLC25A37 (solute carrier family 25 member 37)
- SLC26A11 (solute carrier family 26 member 11)
- SLC2A4RG (SLC2A4 regulator)
- SLC39A3 (solute carrier family 39 member 3)
- SMARCC2 (SWI/SNF related BAF chromatin remodeling complex subunit C2)
- SNX29 (sorting nexin 29)
- STC2 (stanniocalcin 2)
- STYK1 (STY kinase 1)
- SYN2 (synapsin II)
- TC2N (tandem C2 domains, nuclear)
- TCEA2 (transcription elongation factor A2)
- TMEM39B (transmembrane protein 39B)
- TNFRSF6B (TNF receptor superfamily member 6b)
- TOMM5 (translocase of outer mitochondrial membrane 5)
- TOMM7 (translocase of outer mitochondrial membrane 7)
- TRIM39 (tripartite motif containing 39)
- TSPOAP1 (TSPO associated protein 1)
- TSPYL2 (TSPY like 2)
- TSSC4 (tumor suppressing subtransferable candidate 4)
- TSTD1 (thiosulfate sulfurtransferase like domain containing 1)
- TTC3 (tetratricopeptide repeat domain 3)
- TTC7A (tetratricopeptide repeat domain 7A)
- TTLL4 (tubulin tyrosine ligase like 4)
- WARS2 (tryptophanyl tRNA synthetase 2, mitochondrial)
- XBP1 (X-box binding protein 1)
- XTBD1 (XRN2 binding domain containing 1)
- ZBED6 (zinc finger BED-type containing 6)
- ZBTB49 (zinc finger and BTB domain containing 49)
- ZC3H10 (zinc finger CCCH-type containing 10)
- ZCCHC17 (zinc finger CCHC-type containing 17)
- ZNF410 (zinc finger protein 410)
- ZNF417 (zinc finger protein 417)
- ZNF445 (zinc finger protein 445)
- ZNF552 (zinc finger protein 552)
- ZNF57 (zinc finger protein 57)
- ZNF672 (zinc finger protein 672)
- ZNF776 (zinc finger protein 776)
- ZSCAN5A (zinc finger and SCAN domain containing 5A)
